Organism: Homo sapiens
Source: Harmonizome dataset LINCS L1000 CMAP Signatures of Differentially Expressed Genes for Small Molecules
Set type: small molecule perturbation
Association: gene-small molecule associations by differential expression of gene following small molecule perturbation
Measurement: gene expression by L1000 assay

Increased expression (168):
1060P11.3, ABHD3, ADA2, ADM, AEBP1, ALDH1A2, ALDH1A3, ANGPT2, ANPEP, ARC, ASNS, ASPN, ATF3, ATG12, ATP6V1C1, AZGP1, AZIN1, BAG3, BCHE, BGN, BLNK, BTG1, BTG2, CA2, CALR,
CANX, CCL2, CCN1, CCN2, CCR2, CD52, CDK5R1, CEP15, CFAP20, CHAC1, CHI3L1, CIAO3, CLC, CLU, CNN3, COL10A1, COL11A1, CPE, CRABP2, CSRP2, CTSK, DCN, DDIT3, DDIT4, DIO1,
DNAJA1, DNAJB1, DNAJB4, DNAJB9, EDN3, EGR1, EIF5, EIF5A, ELANE, EMP1, ENPP2, ESR1, EZR, FABP7, FN1, FOSL1, FYN, GADD45A, GADD45B, GEM, GLRX, GOLM1, GSTA1, H1-2, H2AC6,
H2BC12, H2BC12L, H2BC5, H2BC8, HBB, HBP1, HECA, HERPUD1, HLA-DQA1, HLA-DQB1, HMOX1, HOXB2, HSP90B1, HSPA1A, HSPA6, HSPA9, HSPD1, HSPH1, IER5, IFRD1, IGL, KCTD5, KLHL21, KLK5, KRT14,
KRT5, LEF1, LOC100272216, LOC100505650, LUC7L3, MMP11, MPO, MTSS1, NAT8, NBPF10, NEB, NEFL, NPIPB3, NPTX2, NT5E, NUPR1, OAT, OSER1, PCK1, PEG10, PLAU, PMAIP1, POLG2, POU4F1, PPP1R15A,
PRTN3, RAD21, RCBTB2, RGCC, RGS16, RGS2, SCGB1D2, SCGB2A1, SCGB2A2, SELE, SERINC1, SERPINA1, SERPINA5, SFRP4, SGK1, SKAP2, SLC2A5, SLC38A1, SLC38A2, SLC5A3, SOD2, SPON1, SRGN, SULF1, TBC1D31,
TCF4, THBS1, THBS2, TMEM158, TPD52, TXNL4B, TXNRD1, VEGFA, VIM, WSB1, YWHAE, ZEB1, ZFP36, ZKSCAN1, ZNF264, ZNF331, ZNF586, ZNF91

Decreased expression (82):
CSE1L SLC11A2 CST3 MYC CDCA4 SPATA20 CLDN18 MSL1 NAV2 TM4SF1 TIMM9 PRORP PIP4K2B TGFBR3 TSPAN8 BLCAP PLSCR3 PPP1R1A DUSP4 FOXA2 LTBP1 DHCR24 ERBB2 NFKBIA CCKBR
NPLOC4 MFHAS1 AKAP7 PSMD2 RBPMS LGR5 PACSIN3 JADE2 EXOSC4 TESC DNMT3B PPM1H PPARG CLIC3 CCND1 MX2 CCNA2 HES1 RCN1 BHLHE40 RRP1B MICALL1 RASA1 MRPS2 HPGD
DLC1 GALE KLC1 PDXK ATP8A1 TJP2 PLPP2 SMAD3 SLC26A2 KRT18 NELFB CHN2 ALOX5 DAPK1 TUBB COA3 MINDY1 SOCS2 PTGES DDX3Y PMPCA SRC TMEM164 TFPI TNS3
PUDP IGF2BP3 CALB1 TBCD RRS1 KHNYN SFTPB

Gene set: BRD-K24132293_piperlongumine (HPLC)_AGS_6.0_h_10.0_um
